Organism: Mus musculus
Source: Enrichr library SysMyo Muscle Gene Sets
Set type: genes differentially expressed in disease samples or models against controls
Resource: http://sys-myo.rhcloud.com/

Down-regulated or lower (47):
2310065F04Rik, Acacb, Acss1, Actn2, Adhfe1, Alpk3, Asb2, Atf4, Atp2a2, Bckdha, Ccn2, Cul3, Dnajb2, Eif1, Fxr2, Gfm1, Gstm1, Idh2, Ivd, Klhl23, L2hgdh, Lynx1, Mars1, Mfn1, Mlxipl,
Myh2, Myl3, Myom3, Myoz2, Ndrg2, Ndufs1, Ndufs2, Npr2, Nqo1, Nrap, Pdk2, Ptp4a3, Sdha, Six1, Suclg2, Tlcd3b, Tnnc1, Tnni1, Tnnt1, Tpm3, Txlnb, Txn2

Gene list: MGS1402 Murine muscle 4d post treatment TLR4 agonist GLA SE v control PBS treated GSE43373
Study: GSE43373
